# acetylsalicylic acid-5564

Organism: Homo sapiens
Source: Harmonizome dataset CMAP Signatures of Differentially Expressed Genes for Small Molecules
Set type: small molecule perturbation
Association: gene-small molecule associations by differential expression of gene following small molecule perturbation
Measurement: gene expression by microarray

Increased expression (98):
CA5B, NDN, OR10C1, MDM2, RPL10, ZFYVE9, MUC8, KRT31, TPMT, PDK2, TTC38, NOP14-AS1, DENND3, ATP6V1G2, LLGL1, PTGDR2, DUOX1, PTCH1, PLXNB1, KAZN, OAS1, S100A2, FCAR, RPS6KA6, CYP2C9,
PCDHA10, CYP27A1, FUT7, RGS7, CAMK1, CACNA1D, GABBR2, FBN2, CHST2, ARHGEF38, ART1, RUNX1, DLX2, LY86, EPHX2, SRD5A2, ACSL5, ZNF415, ELAVL4, SPN, FGFBP1, DLGAP4, PTCRA, WNT16, ELN,
TUBA3C, KLHL25, CENPO, LAMA4, ZEB1, NR6A1, IRF2BP1, TSNAXIP1, DSC3, SIGLEC7, PRELP, PPP1R12B, PDGFRB, EPX, YIF1B, DAPK1, GRIP2, FBLN1, TAPBPL, ARHGAP1, MID1, LRCH4, TM4SF1, HOXD3, CASS4,
ESR1, HNF4A, SIRPB1, SLC12A3, RAB40C, PLXNA2, FRMPD1, SAG, CADM4, SFTPB, CALCR, CIDEB, LONRF3, PLAAT1, GABRR2, FPR1, AQP4, MUC6, SPOCK2, CCN3, COX6A2, TRIM9, NTM

Decreased expression (99):
- CA11 (carbonic anhydrase 11 (inactive))
- TOP6BL (TOP6B like initiator of meiotic double strand breaks)
- LAMA5 (laminin subunit alpha 5)
- ARHGEF3 (Rho guanine nucleotide exchange factor 3)
- FBRS (fibrosin)
- SPSB1 (splA/ryanodine receptor domain and SOCS box containing 1)
- CCP110 (centriolar coiled-coil protein 110)
- ROBO1 (roundabout guidance receptor 1)
- BBS7 (Bardet-Biedl syndrome 7)
- TRAPPC13 (trafficking protein particle complex subunit 13)
- FAM120C (family with sequence similarity 120 member C)
- SLC9A8 (solute carrier family 9 member A8)
- BGLAP (bone gamma-carboxyglutamate protein)
- CCDC9 (coiled-coil domain containing 9)
- ATAD5 (ATPase family AAA domain containing 5)
- SYNGR3 (synaptogyrin 3)
- SLC38A10 (solute carrier family 38 member 10)
- RIN2 (Ras and Rab interactor 2)
- GNL1 (G protein nucleolar 1)
- SLC26A2 (solute carrier family 26 member 2)
- GATAD2A (GATA zinc finger domain containing 2A)
- PKN1 (protein kinase N1)
- PLCB3 (phospholipase C beta 3)
- PTPRU (protein tyrosine phosphatase receptor type U)
- NFE2L3 (NFE2 like bZIP transcription factor 3)
- NT5DC3 (5'-nucleotidase domain containing 3)
- ETAA1 (ETAA1 activator of ATR kinase)
- ATP8B2 (ATPase phospholipid transporting 8B2)
- TNFRSF11A (TNF receptor superfamily member 11a)
- RPL23AP32 (ribosomal protein L23a pseudogene 32)
- BMAL2 (basic helix-loop-helix ARNT like 2)
- PNPLA6 (patatin like domain 6, lysophospholipase)
- PTK6 (protein tyrosine kinase 6)
- CYP2R1 (cytochrome P450 family 2 subfamily R member 1)
- PODXL2 (podocalyxin like 2)
- KATNBL1 (katanin regulatory subunit B1 like 1)
- CTC1 (CST telomere replication complex component 1)
- TBC1D17 (TBC1 domain family member 17)
- PHC1 (polyhomeotic homolog 1)
- EVPL (envoplakin)
- TTC33 (tetratricopeptide repeat domain 33)
- PLA2G3 (phospholipase A2 group III)
- PCDHB8 (protocadherin beta 8)
- TBCCD1 (TBCC domain containing 1)
- GLS2 (glutaminase 2)
- ATG9A (autophagy related 9A)
- CYP26A1 (cytochrome P450 family 26 subfamily A member 1)
- C1QTNF3 (C1q and TNF related 3)
- LIN7A (lin-7 cell polarity scaffold A)
- CA5BP1 (carbonic anhydrase 5B pseudogene 1)
- GNAZ (G protein subunit alpha z)
- MCRS1 (microspherule protein 1)
- MAP3K1 (mitogen-activated protein kinase kinase kinase 1)
- STX1A (syntaxin 1A)
- FBXW12 (F-box and WD repeat domain containing 12)
- EXO5 (exonuclease 5)
- IL4R (interleukin 4 receptor)
- GNE (glucosamine (UDP-N-acetyl)-2-epimerase/N-acetylmannosamine kinase)
- FKBP14 (FKBP prolyl isomerase 14)
- KCTD7 (potassium channel tetramerization domain containing 7)
- SMCO4 (single-pass membrane protein with coiled-coil domains 4)
- ASPHD1 (aspartate beta-hydroxylase domain containing 1)
- PACSIN3 (protein kinase C and casein kinase substrate in neurons 3)
- LAMB3 (laminin subunit beta 3)
- POMT2 (protein O-mannosyltransferase 2)
- FSTL3 (follistatin like 3)
- EDC4 (enhancer of mRNA decapping 4)
- MICALL2 (MICAL like 2)
- TMEM127 (transmembrane protein 127)
- PRSS16 (serine protease 16)
- ALPK1 (alpha kinase 1)
- CHKB (choline kinase beta)
- PIGQ (phosphatidylinositol glycan anchor biosynthesis class Q)
- ZNF573 (zinc finger protein 573)
- PRPH (peripherin)
- HOXA4 (homeobox A4)
- SLC2A6 (solute carrier family 2 member 6)
- SCRIB (scribble planar cell polarity protein)
- GATA6 (GATA binding protein 6)
- FAM204A (family with sequence similarity 204 member A)
- SNAI2 (snail family transcriptional repressor 2)
- ALOX12P2 (arachidonate 12-lipoxygenase pseudogene 2)
- SGCE (sarcoglycan epsilon)
- WDR76 (WD repeat domain 76)
- QTRT1 (queuine tRNA-ribosyltransferase catalytic subunit 1)
- DSN1 (DSN1 component of MIS12 kinetochore complex)
- MBTD1 (mbt domain containing 1)
- SGMS1 (sphingomyelin synthase 1)
- AEN (apoptosis enhancing nuclease)
- SDC3 (syndecan 3)
- TICAM1 (TIR domain containing adaptor molecule 1)
- ERCC5 (ERCC excision repair 5, endonuclease)
- TMOD3 (tropomodulin 3)
- SAV1 (salvador family WW domain containing protein 1)
- NEAT1 (nuclear paraspeckle assembly transcript 1)
- EIF5A2 (eukaryotic translation initiation factor 5A2)
- SLC4A1AP (solute carrier family 4 member 1 adaptor protein)
- OSGIN1 (oxidative stress induced growth inhibitor 1)
- PRODH (proline dehydrogenase 1)
